Organism: Homo sapiens
Source: Enrichr library RNAseq Automatic GEO Signatures Human
Set type: genes differentially expressed between conditions of a GEO RNA-seq study

Up-regulated or higher (250):
SCARB2, ADAMTSL4, FAM168A, LRP1, NSD1, NUP210, AZIN1, FERMT2, FHL1, CYTH1, DUSP3, PTK2, ATP13A3, PGRMC2, IL6, PAFAH1B1, AFF4, CLTC, MT-CO3, FAM168B, GNS, GNAS, TAOK1, FAF2, MTATP6P1,
CAD, AHNAK, C5orf24, KMT2C, SLC2A6, ITGAV, NOTCH2, MED13, IL6ST, PLEKHA2, OXTR, TASOR2, C3, B4GALT5, HIVEP1, ZC3HAV1, PTGES, GBP1, TPRA1, PTPRS, ID3, MAP3K2, INSIG1, ACTC1, LAMA5,
HP1BP3, PATL1, ACLY, SMG1, MT-ND4, ARF4, HMGCS1, ANTXR1, NRBP2, FAM91A1, TEAD1, OGT, MT-CYB, PRKDC, FTL, SKIC3, NKTR, DDX60L, CHML, NCOA4, MT-CO2, SEPTIN2, ENAH, VCL, DTX3L,
MTRNR2L12, FADS1, TNS3, MYADM, TASOR, GPR176, BHLHE40, FGF2, COL1A1, SMAD6, MT-ND4L, AJUBA, ATXN1L, RP11-206L10.2, TXNRD1, HSPG2, MT-CO1, SETD7, BIRC6, SAMD11, IL32, NCKAP1, SF3B1, CRIM1, POGLUT3,
ADAR, CNOT1, MTCL2, FOSL2, TNFAIP2, GABARAPL1, PRPF8, DDX17, AMOTL2, SLC12A7, ESYT2, AGRN, PHLDB2, FRMD6, HMGCR, TRAM1, PTPRJ, TRIO, SLC71A1, FBN1, MEGF6, HECTD1, DAG1, PRSS23, MYOF,
FLNB, DSG2, MTND2P28, CITED2, G3BP2, EPPK1, TUFT1, FZD6, SLC38A2, PANK3, DRAM1, SPARC, MT-ATP6, TNFAIP1, IDI1, RAB5B, NFKB2, DDX5, ABHD4, CYTH3, PABPC1, CTDSP2, SPIN1, CS, THBS1,
RAB11FIP1, TENM3, ZNFX1, L1CAM, RNF213, NFKBIA, SEC23A, CD24, DENND5A, KRT80, ANO6, FSTL1, SAMD4A, EIF4A2, UGCG, TUBB, ITM2B, EEIG2, SQLE, EEF1A1, HTT, ADAM9, ARHGEF40, MYO1C, COL4A1,
EIF4G2, BLTP1, SSH1, LITAF, SPAG9, COL12A1, MT-ND6, IGSF3, JAK1, MGAT4B, FTH1, TIMP2, ARPP19, FN1, NDST1, NUCKS1, HELZ2, RAI14, FBN2, RHOB, FBLN2, BTBD3, HEG1, KIRREL1, SLC39A14,
GFRA1, SLC7A5, MEST, XPO1, DAP, TGFBI, MT-ATP8, KLF13, MT-ND2, LRATD2, COL18A1, IGFN1, CYP1B1, SCD, TWSG1, EFNA1, ATP11A, DHCR7, SOD2, MT-ND1, WASF2, IL7R, LIMCH1, MRAS, ITGB4,
ANXA8L1, CTNND1, RHOBTB3, MCAM, HLA-B, ATP2A2, MIB1, MT-ND5, HNRNPH1, TAP1, AHNAK2, TPM1, ANKFY1, NEDD9, CELSR3, FNDC3B, PDLIM1, IGF2R, FAT1, CFB, TRIM58, TGFB2, SLC20A2, RBFOX2, CLDN1

Down-regulated or lower (250):
AATF, ABCF1, ACTB, ACTG1, AHCY, AKAP12, ALDOA, ANXA2, ANXA5, AP2S1, ATAD3A, ATP5F1D, AURKAIP1, AXL, BIRC5, BOP1, BSG, BTF3, C19orf33, C19orf48P, CAPG, CAVIN1, CCDC85B, CCN1, CCND1,
CCT7, CDC37, CHLSN, CHTF18, CKB, CLIC1, CLPTM1L, CLTB, CLUH, CNBP, COL6A1, COL6A2, CORO1C, COX4I1, COX5B, CTSZ, CTTN, DDX54, DRAP1, DYNLL2, EDF1, EEF1A2, EEF1D, EEF1G, EEF2,
EGR1, EHD1, EIF3B, EIF3G, EIF4A1, EIF5A, EIF5B, ELOB, ENO1, ERCC2, EZR, F3, FBL, FKBP4, FKBP8, FLNC, FLOT1, FOSL1, FUS, FXYD5, GAPDH, GPX1, GTPBP4, HDGF, HMGA1,
HNRNPA1, HNRNPC, HNRNPD, HNRNPM, HSP90AA1, HSP90AB1, HSP90B1, HSPA8, HSPA9, HSPB1, HSPD1, IER2, IMPDH2, ITGA3, KHSRP, KRT18, KRT7, KRT8, LAMB3, LDHA, LGALS1, LMNA, LY6E, LY6K, MAEA,
MAP4K4, MAP7D1, MCM7, MIF, MLPH, MMP1, MRPL12, MRPL28, MT1E, MT2A, MYL6, MZT2B, NACA, NDUFA11, NDUFV1, NEFH, NES, NME1, NME2, NOC2L, NOP53, NOSIP, NPM1, NT5E, NUCLEOLIN,
NUDC, OAZ1, PDAP1, PFDN5, PKM, PLAUR, PLEC, PMPCA, POLR2L, PPIA, PPIF, PPM1G, PPP1R14B, PPP1R9B, PRDX5, PRELID1, PRKCSH, PRPF19, PSMB1, PSMB3, PSMC1, PSMC3, PSMC5, PSMD2, PTMA,
PTMS, PTTG1, PUF60, PYGL, RABL6, RACK1, RAN, RANGAP1, RBM3, RECQL4, RHOC, RPL11, RPL12, RPL13, RPL13A, RPL14, RPL18, RPL18A, RPL19, RPL24, RPL27A, RPL28, RPL29, RPL3, RPL32,
RPL34, RPL35, RPL36, RPL38, RPL4, RPL5, RPL6, RPL7, RPL7A, RPL8, RPL9P8, RPLP0, RPLP1, RPLP2, RPS10, RPS11, RPS12, RPS13, RPS14, RPS15, RPS16, RPS17, RPS18, RPS19, RPS2,
RPS21, RPS24, RPS27A, RPS28, RPS3, RPS3A, RPS5, RPS6, RPS8, RPSA, RRP1, RUVBL2, S100A16, S100A2, S100A6, SARS1, SART1, SDC4, SERBP1, SERPINE1, SF3B2, SFN, SLC25A3, SMTN, SNRNP70,
SPHK1, SSRP1, STUB1, TCOF1, TFPI2, TMSB10, TNFRSF6B, TPI1, TPM2, TPT1, TRIR, TSR3, TUBA1B, TUBA1C, TUBB4B, UBA52, UBE2S, UBXN1, UCHL1, UQCRC1, VPS28, WDR46, XRCC6, YWHAE, ZC3H18

Gene list: Intrinsic Mek Bet Kinome GSE127886 1
Study: GSE127886
